# STK10 knockdown 96h HA1E

Organism: Homo sapiens
Source: Enrichr library L1000 Kinase and GPCR Perturbations
Set type: genes differentially expressed after knockdown, knockout, mutation or overexpression of the named gene
Resource: https://clue.io/

Up-regulated or higher (300):
ABCA11P, ABCB9, ABO, ACRV1, ACSM1, ACVR1B, ADAM22, ADRB3, AFF2, AGPAT2, AKT2, AMPD3, ANKRD26, ANKRD34C, ANKRD7, AP4E1, APAF1, ARHGAP35, ARK2N, ASCL1, ASIC2, ATG10, ATP2B3, ATP6AP2, ATXN3,
AURKC, AVL9, AVPR1B, BAP1, BET1L, BMP8B, BRD3OS, BTG4, BTN2A3P, C10orf95, C22orf46P, CASP10, CC2D1A, CCNT2, CD22, CDH7, CDK13, CDKL5, CDS1, CDX2, CEBPA, CFTR, CHM, CHRNA4, CMA1,
CNGB3, CNKSR2, CNTNAP3B, CPVL, CT55, CTAGE1, CYP2W1, DGKE, DHX57, DLGAP1, DLX4, DLX6, DMC1, DOCK5, DOP1A, DRC11, DUSP21, EEA1, EEF1A1, EFNA2, EGFR, EIPR1, ENTPD6, EPO, ERAP2,
ERC1, F10, F2RL2, FAM120C, FBXL18, FBXO11, FBXW10B, FGF12, FLJ13224, FLJ20712, FSTL4, GBX2, GEMIN7, GFRA2, GIPR, GNB5, GOLGA2P5, GPATCH1, GPR135, GPR27, GPR39, GPR50, GRM1, GUCY2C, HACL2,
HCG4, HEMK1, HES2, HHLA2, HNF4A, HOXD9, HR, HTR1F, HTR6, HTR7P1, HTT, IGHV5-78, ING2, ISG20L2, ITPK1, KCNIP2, KIAA0087, KIF5A, KLHL36, KLK15, KMT2D, KNL1, LARGE1, LCMT2, LEP,
LIPE, LMTK2, LOC100130331, LOC257152, LOC51145, LRP1B, MAGEF1, MAPRE3, MARK4, MBD2, MBL1P, MCL1, MCM3AP, MDH1, MED14, MED7, MIEF1, MKS1, MLL4, MLLT1, MOGAT2, MTHFR, MTRF1, MYCNOS, MYEF2,
MYO7B, NCOR2, NDST2, NECTIN1, NEUROD4, NEUROG3, NHERF4, NOP14-AS1, NPC1, NR2C2, NRTN, NSD2, OGFR, OPRM1, OR10C1, OR10H2, OR2H2, OR2J2, OR3A2, OTULINL, PACC1, PAK5, PAK6, PAPOLB, PCDHGA1,
PCLO, PCYT1A, PDE6A, PFN1, PHLPP2, PIGB, PIN4, PLCH2, PMS2P4, PPARA, PPIA, PPIEL, PPP2R5D, PPP4R4, PRKAA2, PRKAG2, PRKAR1B, PRKN, PRLH, PRPF31, PTPN1, PURG, PXDN, PYY, R3HDM1,
RAB11FIP3, RAD51B, RASA3, RBMS2, RBMXL2, RBMY2FP, RDH5, RECQL5, RFC1, RFXAP, RGS7, RNF122, RNF31, RNF6, RNF8, ROS1, RPGR, RPL9, RPS15, RPS6KA6, RS1, RTEL1, RUNX2, RXRB, SAFB,
SAP130, SCUBE3, SEC14L4, SEMA3D, SEMA3F, SENP6, SH3BP2, SLC12A4, SLC18A3, SMG7-AS1, SMIM8, SNPH, SNRNP200, SNTB2, SOAT2, SOX14, SP3P, SPATA6L, SPRYD7, SRPK1, SSX5, STRN, STUM, STX17, SYT5,
TAAR5, TAF13, TAF7L, TBC1D22B, TBC1D29P, TBX19, TEX13A, TGFBR1, TLX2, TMED10, TMEM74B, TNMD, TNPO2, TOGARAM1, TONSL, TRIM62, TRPC1, TSSK2, TTTY2, TUBG2, TUBGCP2, UBQLN3, USP29, USP6NL, VPS39,
WNT10B, XIAP, XYLB, YY1, YY2, ZBTB7A, ZC4H2, ZDHHC3, ZER1, ZKSCAN4, ZKSCAN5, ZKSCAN8, ZMYM5, ZNF133, ZNF224, ZNF286A, ZNF343, ZNF362, ZNF41, ZNF444, ZNF460, ZNF549, ZNF550, ZPR1P1, ZSWIM1

Down-regulated or lower (300):
ZIC4, COQ6, UBE2D4, LENEP, RNF19A, IRF2BP1, FAM76A, CNOT2, ELL, CYP2A7P1, SMR3B, IGHA1, MMP17, SNAPC2, MRPL24, MGAT3, IFT56, CCS, RCL1, KRT32, ASMT, DEPDC5, PRSS1, URB1, CENPO,
EIF4G2, POLG, ETV6, CROCCP3, CDK5R1, RBL2, TMEM39A, CELA2A, RACK1, MSX2, BRD7P3, RPS2P45, GNL3LP1, CHRNA10, POU6F1, BCKDK, FRK, OR7A10, CACNG5, ATP4A, ELF2, H2BC11, NACA, ZNF408, CD28,
PPIAL4A, BOK, IL17A, PDX1, LYZL6, MTNR1B, OR1F1, MUS81, CACNG1, EIF5, ADAMTSL4, HDHD5, H6PD, SLC6A7, BRWD1, ARHGAP26, CTF1, MYRF, AUNIP, USP49, EIF2D, BRD1, UPK2, RANBP10, NUP88,
TAS2R7, PDLIM5, P2RY10, OR1F2P, XRCC1, C1orf159, HLCS, SGCA, CACNB1, METTL2B, MNX1, KRT8P12, MRTFA, UBXN1, ESRRB, IL12B, RPL30, MYL3, LOC100130741, RPS6, ZNF609, POP1, QTRT2, CALU, EXT1,
OR12D2, HIVEP3, DOCK10, GSK3A, SDHB, GTPBP1, ATXN8OS, H2BC13, TMCO6, IKZF3, MTOR, AKAP13, SGCD, NFX1, LY6G6E, RGR, KLF8, IKZF4, RFX3, GCAT, NCR1, RNF208, SCN7A, TARS2, SETDB1,
OBP2A, PPP1R3A, FGF23, SBNO1, APC, ERCC8, IFNA6, TMEM50B, LINC00115, TIMELESS, STX2, TMPRSS15, FOXN1, LRCH1, CDC42BPA, HTR1D, VPS28, WDR55, MTHFSD, EMSY, GFOD3P, ANKRD2, HRC, STX4, JMJD7,
DDX19A, MOS, ZNF221, ATF7IP, TRIM48, RPS17, GPR75, DCAF8, SCLY, UCP3, FBXO22, TRABD, CCDC57, MYF5, H2AC15, LOC100507284, NTN3, RAD54B, HEYL, PLEKHA8P1, PLAAT2, HTR1A, CACNA1S, HOXB1, GART,
FBXO21, TEX41, AIRE, INE1, PSMC3IP, SRCAP, HLA-DOA, NKX6-1, FBXL8, ZNF586, SLC5A4, MASP1, AANAT, ATP6V0A2, NENF, PRR14, ALX3, PRRG2, RENBP, FLJ11710, TXNRD2, CTRL, BTF3, MTHFS, FUBP1,
NADK, CLCN1, RBPJL, CADM4, CEP135, RNLS, TBX6, SH2D3A, EXOC6B, NOP56, KRT83, H3C3, METTL1, SEC22A, RRP8, FAM153A, RREB1, METTL25B, GTF2E2, TRPC7, LRTM1, ZNF639, GP2, ALG12, KRT37,
PTGER1, MRPS18C, PRDM2, MEF2D, RBFA, CDK10, GOLGA1, GPR137, ZNF276, ARID5A, H1-6, KRT35, STK11, SLC66A3, USP46, OR2F1, VEZT, TMEM161A, CFAP70, ELK4, ZBTB40, RRP1, ADM2, PNLIPRP1, CBX8,
LOC100128640, LOC100287483, KSR1, B4GALT3, A4GNT, IL21, CRYBA4, ACAD10, DNAJC4, EPCIP, MAP3K20, XAB2, CACTIN, PIK3C3, KLHL18, FURIN, DYRK1A, HEATR3, FANCA, NPHP4, FGF22, WDR4, RND2, DRD5, SAA3P,
FER1L4, POLB, MIA2, CASP9, GON4L, ERBB3, MIS18A, OR7E24, RPL10, SLC66A1, TMEM238L, HUS1, SENP3, MADD, TYMS, GALK1, DOT1L, PAX3, ARSF, GUCY1A2, ZNF764, PHC3, GPR45, CILK1, ARHGAP24
